Perturb_325_KD_BCAP31_SRP320890
Homo sapiens, Harmonizome dataset PerturbAtlas Signatures of Differentially Expressed Genes for Gene Perturbations

KD perturbation targeting BCAP31 in A2780 cell line (Study accession: SRP320890) (PerturbAtlas)

Set type: gene perturbation
Association: gene-gene perturbation associations by differential expression of gene A following perturbation of gene B
Measurement: gene expression by RNA-seq

Increased expression (3):
CFAP46 MAPK15 TEKT2

Decreased expression (39):
TMA7 OR2I1 SH3D19 C12orf57 RPL10 PLLP CD52 MZT2B GZMK UFC1 RPS8 COG8 UXT P2RY11 PGF NR1H2 BEST1 MMP24 GATC ABI2 SHLD2 HIGD2A EPHA1 VIM SYNC
YIF1B ATG10 ZNF575 BTG1 MTBP COX6C MFSD11 IER2 ABCB9 AKTIP PDAP1 SARAF MIEN1 MGP
